LJP006 MCF10A 24H-alvocidib-0.12
Homo sapiens, Enrichr library LINCS L1000 Chem Pert

Set type: genes differentially expressed after treatment with a drug or compound
Resource: https://clue.io/

Up-regulated or higher (146):
A2M, ABCA1, ACKR3, ACSM5, ADGRF5, ADH1B, ADIPOQ, AIF1, AKAP9, ALDH5A1, ALDOC, ANGPTL2, AQP1, ASPN, ATP2B1, BAALC, CADM1, CCL5, CCR1, CD14, CD163, CD209, CD300A, CD4, CD93,
CD99, CDH3, CFI, CHI3L1, CILP, COL11A1, COL5A2, COL6A1, COLEC12, CPE, CREB1, CYBB, CYP1A1, CYP2J2, DIRAS3, DOK5, DSP, ECM1, ECM2, ERBB4, ESR1, F13A1, FABP4, FCER1G, FCGR2B,
FEZ1, FHL1, FN1, G0S2, GAP43, GAS7, GPM6A, GPNMB, GPRC5B, GPX3, GSTM3, GUCY1B1, H1-2, HBE1, HCAR3, HGF, HMOX1, IFITM1, IGFBP2, IGFBP3, IGFBP5, IGFBP7, IKZF1, IL1R1, ISG15,
ITGA4, ITGAV, ITM2A, ITM2C, JAM2, LGALS3, LOX, LRRC17, MAPT, ME1, MFAP5, MOCS1, MPPED2, MS4A4A, MXRA5, MXRA7, NOX4, NTM, OPTN, PCK1, PDGFRA, PDZD2, PLIN1, PLOD2, PLPP3,
PLPPR4, PLTP, PLVAP, PLXDC1, PPARD, PRAME, PRKAR2B, PTGS1, PTN, PTPRC, QPRT, RAMP1, RBP4, REEP5, RGS5, RNASET2, SAMSN1, SCGB2A2, SDC2, SEPTIN6, SERPINA3, SERPINF1, SFRP4, SLC1A3, SPARCL1,
SST, STC1, STC2, SULF1, TENT5A, THBS2, THBS4, TIMP3, TM7SF2, TMEM45A, TNIP1, TPSAB1, TSPAN7, TWIST1, TYROBP, VSIG4, VTCN1, VWA5A, XIST, ZIC1, ZNF91

Down-regulated or lower (89):
- ALCAM (activated leukocyte cell adhesion molecule)
- HSPH1 (heat shock protein family H (Hsp110) member 1)
- BUB3 (BUB3 mitotic checkpoint protein)
- CDK4 (cyclin dependent kinase 4)
- GPX2 (glutathione peroxidase 2)
- BLMH (bleomycin hydrolase)
- ZDHHC6 (zDHHC palmitoyltransferase 6)
- SLPI (secretory leukocyte peptidase inhibitor)
- CCT3 (chaperonin containing TCP1 subunit 3)
- PNP (purine nucleoside phosphorylase)
- JADE2 (jade family PHD finger 2)
- ANXA3 (annexin A3)
- ARHGEF2 (Rho/Rac guanine nucleotide exchange factor 2)
- KRT81 (keratin 81)
- AKAP1 (A-kinase anchoring protein 1)
- NOP56 (NOP56 ribonucleoprotein)
- FABP5 (fatty acid binding protein 5)
- MAP7 (microtubule associated protein 7)
- S100A2 (S100 calcium binding protein A2)
- MKI67 (marker of proliferation Ki-67)
- MICALL1 (MICAL like 1)
- ADGRG2 (adhesion G protein-coupled receptor G2)
- PCNA (proliferating cell nuclear antigen)
- MSMB (microseminoprotein beta)
- BASP1 (brain abundant membrane attached signal protein 1)
- SDC1 (syndecan 1)
- CDC20 (cell division cycle 20)
- ODC1 (ornithine decarboxylase 1)
- HK1 (hexokinase 1)
- SRSF7 (serine and arginine rich splicing factor 7)
- TYMS (thymidylate synthetase)
- WEE1 (WEE1 G2 checkpoint kinase)
- DNAJA1 (DnaJ heat shock protein family (Hsp40) member A1)
- KRT7 (keratin 7)
- UBAP2 (ubiquitin associated protein 2)
- DNAJB1 (DnaJ heat shock protein family (Hsp40) member B1)
- KRT17 (keratin 17)
- TBL1X (transducin beta like 1 X-linked)
- CEACAM6 (CEA cell adhesion molecule 6)
- CKS2 (CDC28 protein kinase regulatory subunit 2)
- MELK (maternal embryonic leucine zipper kinase)
- AKR1C2 (aldo-keto reductase family 1 member C2)
- KRT15 (keratin 15)
- SERPINB5 (serpin family B member 5)
- AKR1C1 (aldo-keto reductase family 1 member C1)
- AQP3 (aquaporin 3 (Gill blood group))
- VCP (valosin containing protein)
- GCH1 (GTP cyclohydrolase 1)
- RRM2 (ribonucleotide reductase regulatory subunit M2)
- PSMG1 (proteasome assembly chaperone 1)
- CLTA (clathrin light chain A)
- CSE1L (chromosome segregation 1 like)
- UPP1 (uridine phosphorylase 1)
- SLIRP (SRA stem-loop interacting RNA binding protein)
- POLE2 (DNA polymerase epsilon 2, accessory subunit)
- CARD10 (caspase recruitment domain family member 10)
- PSMB2 (proteasome 20S subunit beta 2)
- LBR (lamin B receptor)
- UBE3C (ubiquitin protein ligase E3C)
- CCNA2 (cyclin A2)
- TGFBR2 (transforming growth factor beta receptor 2)
- TCN1 (transcobalamin 1)
- AKR1C3 (aldo-keto reductase family 1 member C3)
- ALDH3A1 (aldehyde dehydrogenase 3 family member A1)
- CDC25B (cell division cycle 25B)
- TACC2 (transforming acidic coiled-coil containing protein 2)
- PSMB8 (proteasome 20S subunit beta 8)
- KRT23 (keratin 23)
- HSPA8 (heat shock protein family A (Hsp70) member 8)
- MTHFD2 (methylenetetrahydrofolate dehydrogenase (NADP+ dependent) 2, methenyltetrahydrofolate cyclohydrolase)
- H2AZ1 (H2A.Z variant histone 1)
- G3BP1 (G3BP stress granule assembly factor 1)
- TUBA4A (tubulin alpha 4a)
- AKR1B10 (aldo-keto reductase family 1 member B10)
- C1orf116 (chromosome 1 open reading frame 116)
- ITGA6 (integrin subunit alpha 6)
- DPYSL2 (dihydropyrimidinase like 2)
- ATP1A1 (ATPase Na+/K+ transporting subunit alpha 1)
- PKP1 (plakophilin 1)
- PLPP2 (phospholipid phosphatase 2)
- RPS4Y1 (ribosomal protein S4 Y-linked 1)
- IMPA2 (inositol monophosphatase 2)
- CACYBP (calcyclin binding protein)
- SFN (stratifin)
- SNAP25 (synaptosome associated protein 25)
- CEACAM5 (CEA cell adhesion molecule 5)
- DDIT4 (DNA damage inducible transcript 4)
- UBE2S (ubiquitin conjugating enzyme E2 S)
- HNRNPAB (heterogeneous nuclear ribonucleoprotein A/B)
